Differentially Expressed Genes In Brown Adipose Tissue Of HD Q175 Mice PMID26900923
Homo sapiens, Enrichr library HDSigDB Human 2021

Study: PMID:26900923
Set type: gene signatures collected for Huntington's disease research
Resource: https://www.hdinhd.org/

Genes (1165):
AACS AARS2 ABAT ABCB4 ABCB8 ABCG1 ABHD1 ABI3BP ABLIM2 ABRA ACAA2 ACACB ACE ACHE ACKR2 ACKR5 ACO2 ACOT11 ACSF3 ACSL6 ACTA1 ACTC1 ACTN2 ACTN3 ACVR1B
ADAM33 ADAMTS14 ADAMTS16 ADAMTS5 ADAMTSL4 ADCY2 ADCY7 ADGRD1 ADGRE1 ADGRE4P ADIPOR2 ADSS1 AEBP1 AFG3L2 AGBL1 AGPAT4 AGT AIF1L AIFM2 AK1 AKAP6 AKR1C1 AKR1C2 AKR1C3 AKR1C4
ALDH1A1 ALDH1A2 ALDH1A3 ALOX5 ALOX5AP ALPK2 ALPK3 AMOT AMPD1 ANG ANK1 ANK3 ANKRD2 ANKRD23 ANKRD33B ANO5 ANPEP ANTXR1 ANXA1 AOAH AOX3P APAF1 APEH APOBEC2 APOD
APOLD1 AQP4 ARAP1 ARHGAP15 ARHGAP20 ARHGAP26 ARHGAP44 ARHGAP45 ARHGEF10L ARMCX4 ARPP21 ARRB2 ARSG ART1 ART5 ASB10 ASB11 ASB14 ASB15 ASB16 ASB18 ASB2 ASB4 ASB5 ATCAY
ATF3 ATP13A5 ATP1B1 ATP1B4 ATP2A1 ATP2B3 ATP5F1A ATP5MC1 ATP6V0E2 ATP8B1 AXL B3GALT1 B4GALT4 B4GALT6 BCL7B BDH1 BDH2 BEST1 BEST3 BEX1 BEX2 BICC1 BIN1 BMP1 BST1
BTK C1QA C1QB C1QC C1QTNF1 C1QTNF6 C1R C1S C2 C4A C4B C4B_2 C6 CACHD1 CACNA1E CACNA1S CACNA2D1 CACNB1 CACNG1 CACNG6 CADM3 CALML4 CAMK1D CAMK2A CAMK2G
CAND2 CAP2 CAPN3 CAPN5 CASP1 CASQ1 CASQ2 CASR CASS4 CASTOR2 CASTOR3P CAT CATSPER4 CAV1 CAV3 CAVIN4 CCDC136 CCDC146 CCL11 CCL13 CCL15 CCL23 CCL24 CCL8 CCN3
CCN5 CCNO CD109 CD151 CD163 CD200R1 CD200R1L CD209 CD24 CD248 CD276 CD300A CD300C CD300LB CD300LD CD300LF CD33 CD34 CD37 CD55 CD74 CD83 CD9 CDC14A CDH11
CDH15 CDK5RAP1 CEBPG CERCAM CFB CFH CFP CHODL CHP2 CHRD CHRDL1 CHRNA1 CHRNA10 CHRND CHRNE CHST1 CIAO3 CILP CIMAP1D CITED4 CKM CKMT2 CLCN1 CLEC10A CLEC12A
CLEC3B CLEC4A CLEC4C CLEC7A CLIP4 CLMP CLU CMA1 CMAHP CMTM3 CMTM7 CMYA5 CNKSR1 CNNM4 CNR1 CNRIP1 CNTFR COBL COL14A1 COL16A1 COL1A1 COL1A2 COL27A1 COL3A1 COL5A1
COL5A2 COLEC12 COLQ COQ8B COX10 COX6A2 CPA3 CPNE2 CPXM1 CPXM2 CRHR2 CRYAB CS CSF1 CSF1R CSF2RB CSF3R CST6 CTNNA3 CTSC CTSH CTSK CTSL CTSV CTXN3
CXCL1 CXCL13 CXCL2 CXCL3 CXCR1 CXCR2 CYBB CYC1 CYFIP2 CYP11A1 CYP7B1 CYREN CYSLTR1 CYTH4 DAB2 DACH2 DACT1 DAPP1 DBN1 DCLK1 DCLRE1B DCN DCT DDIT4 DDIT4L
DENND4B DES DHRS3 DHRS7C DKK2 DKK3 DLAT DMKN DNAJB5 DNAJC12 DNAJC27 DNASE1L1 DNM1 DOCK11 DOK5 DPP4 DPT DPYSL3 DSE DTNA DUOX1 DUOXA1 DUSP10 DUSP13B DUSP29
DYNC2LI1 DYSF DZIP1 E2F3 ECM1 EDA2R EEF1A2 EEPD1 EFCAB6 EFEMP2 EFHD1 EGF EGFR EGLN1 EGR2 EHD4 EHHADH EIF4E3 EMB EMILIN2 EMX2 EMX2OS ENO1 ENO3 ENPP1
ENTPD2 EPDR1 EPN2 ESM1 ETV4 EVC EVC2 EVI2A EXPH5 EXTL1 EYA1 EYA4 F13A1 F5 FAM131A FAM131B FAM171B FAM174B FAM241A FAM78A FASTKD4 FBLN1 FBLN2 FBLN7 FBN1
FBXO40 FCER1A FCGR2A FCGR2B FCGR2C FCN1 FCN2 FCRL2 FFAR2 FGF13 FGF14 FGF7 FGFBP1 FHIP1A FHL2 FITM1 FKBP10 FLAD1 FLNC FLRT2 FN1 FNDC1 FNDC4 FOLR2 FOLR3
FOSB FOXQ1 FREM2 FRMD4B FRMD7 FSD1L FSTL1 FXYD2 FXYD6 FXYD6P3 FZD10 FZD10-AS1 FZD3 FZD9 GABRA3 GADD45A GADL1 GALNT11 GALNT17 GAS7 GDAP1 GEM GFPT2 GGTA1 GIMAP5
GLB1L2 GMFG GOLM2 GOT2 GPC1 GPC3 GPC6 GPD1 GPD2 GPSM2 GPT2 GRB14 GREM2 GRN GRTP1 GSN GTPBP3 GTPBP8 GXYLT2 GYPC GYS2 H1-2 H1-9P HACD4 HADHA
HAS1 HAS2 HDAC9 HDHD2 HECW2 HEXB HEY2 HHATL HIPK1 HIVEP3 HJV HK2 HLA-DMB HLA-DQA1 HLA-DQA2 HLA-DQB1 HLA-DQB2 HMGN2 HOMER2 HOXC4 HOXC5 HOXC6 HOXD9 HPSE HRC
HRH1 HS3ST5 HSPB2 HSPB6 HSPB7 ICAM1 IFITM1 IFITM2 IFITM3 IFNGR2 IGDCC4 IGFBP4 IGFBP6 IGFN1 IGSF1 IL10RA IL12A IL13RA1 IL18 IL1B IL1R2 IL1RAP IL33 IL33R IL36R
ILDR2 INAFM2 ING2 INPP5J IP6K3 IPMK IRF2BPL IRF5 IRX5 ISLR ISLR2 ITGA11 ITGA5 ITGA9 ITGAM ITGB1BP2 ITGB3 ITGB6 ITGBL1 ITM2A ITPRID2 JCHAIN JMJD8 JPH1 JPH2
JPT1 JSRP1 KBTBD12 KCNA7 KCNC1 KCNC4 KCNE4 KCNH4 KCNJ12 KCNJ18 KCNJ2 KCNMA1 KCNN3 KIAA0408 KIAA0513 KIF3C KIF5C KLF11 KLF13 KLHL13 KLHL23 KLHL30 KLHL31 KLHL33 KLHL34
KLHL38 KMO KRTDAP KTN1 KY L3HYPDH LAMC2 LARP6 LBP LDB3 LEPR LETMD1 LGI2 LHFPL2 LIF LILRA1 LILRA2 LILRA3 LILRA4 LILRA6 LILRB1 LILRB2 LILRB5 LIMA1 LINGO3
LMCD1 LMOD1 LMOD2 LMOD3 LNPK LONP1 LOXL2 LOXL4 LPAR1 LPIN1 LRP2BP LRP4 LRRC14B LRRC17 LRRC2 LRRC20 LRRC25 LRRC30 LRRC38 LRRC74B LRRFIP1 LRRN1 LRRN4CL LRTM2 LSMEM1
LSP1 LTBP1 LTBP2 LUM LXN LY86 LYVE1 LYZ MAF MAN1A1 MAP3K14 MAPKAP1 MARCKSL1 MARS1 MB MB21D2 MBOAT1 MDGA1 MEF2C MEIS3 MEIS3P1 MEIS3P2 METTL21C MFAP4 MFAP5
MIAT MICOS10-NBL1 MIEF1 MIGA2 MIMS1 MLF1 MLIP MLLT11 MLXIPL MMAB MMP10 MMP14 MMP2 MMP27 MMP3 MMP9 MN1 MRC1 MRGPRX2 MRGPRX3 MRGPRX4 MRLN MRPS18B MS4A4A MS4A4E
MS4A7 MS4A8 MSANTD3-TMEFF1 MSTN MXRA8 MYADML2 MYBPC1 MYBPC2 MYF5 MYF6 MYH1 MYH13 MYH15 MYH2 MYH3 MYH4 MYH6 MYH7 MYH7B MYH8 MYL1 MYL10 MYL2 MYL3 MYLK2
MYLK4 MYMK MYO10 MYO18B MYO1B MYOC MYOD1 MYOF MYOG MYOM1 MYOM2 MYOM3 MYOT MYOZ1 MYOZ2 MYOZ3 MYPN MZB1 NAAA NAB1 NAB2 NAMPT NBL1 NBR1 NCF1
NCF1B NCF1C NDRG3 NDRG4 NEB NEU2 NEURL1 NEURL3 NEXN NFAM1 NFATC2 NHSL1 NIPAL2 NMRK2 NNT NOA1 NOS1 NOVA1 NOX4 NPL NQO1 NR1H4 NRAP NUAK1 NUCB2
NUDT12 NUDT13 OAF OAT OBSCN OGN OLFML2B OLFML3 OPA1 OPCML P2RX7 P2RY6 P4HB PACSIN3 PADI2 PADI4 PAK1 PAM PAMR1 PARP8 PAX3 PAX7 PCOLCE2 PCP4L1 PCYT1A
PCYT2 PDE3B PDE4DIP PDGFRA PDLIM3 PDLIM7 PDPN PEX11A PF4 PF4V1 PFKFB4 PFKL PFKM PFKP PFN2 PGAM2 PGPEP1L PHETA2 PHF24 PHKA1 PHKG1 PHLDA3 PI15 PI16 PIGQ
PILRB PISD PITX2 PKIA PKNOX2 PLA1A PLA2G4A PLA2G4E PLAAT1 PLAC8 PLAGL1 PLAT PLAU PLCD4 PLCL2 PLD4 PLEKHO2 PLIN5 PLK3 PLPP6 PLPP7 PNCK PNPLA3 PODXL2 POPDC1
POPDC3 PPIP5K1 PPP1R12B PPP1R14C PPP1R27 PPP1R3A PPP1R3B PPP2R2B PPP2R3A PPP2R5A PRDM16 PRKAB2 PRKAG3 PRKAR2A PRKCB PRKCH PRKCQ PRKG1 PRKG2 PROCR PROKR1 PRR29 PRR33 PRRX1 PRSS23
PRXL2B PSD3 PSTPIP2 PTGFR PTGIS PTGS2 PTP4A1 PTP4A3 PTPN3 PTPRD PTPRF PTPRJ PTPRO PTX3 PVALB PXYLP1 PYGM QPCT RAB11FIP5 RAB27B RAB32 RAB3IL1 RAB44 RAF1 RALGAPA1
RAMP1 RANGRF RAPGEFL1 RASGEF1A RASGRP2 RASGRP4 RASSF5 RBCK1 RBFOX1 RBM24 RCAN2 RCN3 REEP1 RELT RETN RETNLB RFX2 RGS10 RGS18 RGS3 RIIAD1 RILPL1 RIPK4 RMI2 RNASE4
RNASEL RNF157 RNPEP RPL3L RPS6KA2 RRAGD RTL3 RTL6 RTN2 RYR1 S100A8 S100A9 S100B S1PR2 SAA1 SAA2 SAA3P SAMD4A SAMM50 SARS2 SASH3 SBK2 SBK3 SBSN SCARA3
SCARA5 SCIN SCN1B SCN2A SCN4A SCN4B SCUBE2 SDK1 SDK2 SEC14L5 SEL1L3 SELP SEMA3C SEMA3D SEMA3E SEMA4D SEMA6B SEMA6C SEMA7A SERINC2 SERPINA3 SERPINB1 SERPINB6 SERPINB8 SERPINF1
SERPING1 SERPINI1 SETD7 SF3B2 SFRP1 SFRP2 SFRP4 SFXN3 SGCA SGCG SGMS2 SGPP1 SH3BGR SH3BP1 SH3BP2 SH3BP5L SH3KBP1 SH3RF2 SHC2 SHISA2 SHISA4 SIGLEC1 SIGLEC24P SIGLEC6 SIGLECL1
SIRPA SIRPB1 SIRPG SIRT7 SIX4 SLC16A12 SLC16A3 SLC18B1 SLC1A5 SLC25A12 SLC25A19 SLC25A25 SLC25A48 SLC2A13 SLC35A4 SLC35F5 SLC38A3 SLC38A4 SLC41A3 SLC44A2 SLC45A3 SLC6A4 SLC8A1 SLC8A3 SLC9A2
SLC9A7 SLC9A9 SLCO2A1 SLCO3A1 SLCO5A1 SLN SMARCA1 SMARCB1 SMARCD2 SMCO1 SMPD3 SMPX SMTNL1 SMYD1 SNAI3 SOBP SOCS3 SOCS7 SPEG SPG7 SPON2 SPSB1 SPSB4 SRC SREBF1
SRGAP3 SRL SRPK3 SRPX SSC5D ST3GAL2 ST8SIA5 STAB2 STAC2 STAC3 STARD5 STC2 STEAP2 STON2 STYXL2 SUN2 SUSD1 SVIL SYCE2 SYDE2 SYK SYNC SYNPO SYNPO2 SYNPO2L
SYPL2 SYTL2 TACC2 TALDO1 TARS2 TBX15 TBX4 TBXAS1 TCAP TCEA3 TCEAL3 TCEAL5 TCEAL7 TCHP TCIM TCTN3 TEC TECRL TEF TENM3 TF TFCP2L1 TGFB2 TGFBI THBS1
THBS2 THBS3 THBS4 THPO THY1 TICAM2 TIFA TIMM44 TIMP2 TIMP4 TIPE2 TLR2 TLR8 TMEFF1 TMEFF2 TMEM100 TMEM117 TMEM132C TMEM171 TMEM176A TMEM176B TMEM182 TMEM233 TMEM38A TMEM52
TMEM64 TMEM82 TMOD1 TMOD4 TMPRSS2 TNFAIP2 TNFAIP6 TNFRSF11B TNFRSF19 TNIK TNK1 TNNC1 TNNC2 TNNI1 TNNI2 TNNT1 TNNT3 TOGARAM2 TP63 TPM1 TPM2 TPM3 TPSAB1 TPSB2 TRAP1
TRARG1 TRDN TRHDE TRIM35 TRIM54 TRIM55 TRIM63 TRIM7 TRIM72 TRMU TSFM TSHR TSPAN13 TSPAN8 TTC9 TTN TUBA4A TWF2 TXLNB TXNDC5 TYROBP UAP1L1 UBE4A UBTD2 UGDH
UGT1A10 UGT1A6 UGT1A7 UGT1A8 UGT1A9 UQCRC1 USP13 VCAN VGLL2 VGLL3 VILL VIT VLDLR VPS52 VWA5A VWA7 WFDC1 WFDC21P WFIKKN2 WNK2 WNT10B WNT2 WNT4 WNT9A WSB1
XIRP1 XIRP2 XPNPEP2 YAP1 YIPF7 YWHAG ZBTB47 ZNF25 ZNF329 ZNF385A ZNF385B ZNF521 ZNF585A ZNF585B ZNF878
